# Larotrectinib sulfate_NCI-H1792

Organism: Homo sapiens
Source: Harmonizome dataset Tahoe Therapeutics Tahoe 100M Perturbation Atlas
Set type: drug perturbation
Association: gene-drug perturbation associations by differential expression of gene following drug perturbation
Measurement: gene expression by RNA-seq

Larotrectinib sulfate perturbation in NCI-H1792 cell line (Tahoe Therapeutics)

Increased expression (100):
- NAMPT (nicotinamide phosphoribosyltransferase)
- FNDC3B (fibronectin type III domain containing 3B)
- ELL2 (elongation factor for RNA polymerase II 2)
- HSP90B1 (heat shock protein 90 beta family member 1)
- AKAP12 (A-kinase anchoring protein 12)
- HIF1A (hypoxia inducible factor 1 subunit alpha)
- GPRC5A (G protein-coupled receptor class C group 5 member A)
- FAM13A (family with sequence similarity 13 member A)
- SMAD3 (SMAD family member 3)
- PCBP2 (poly(rC) binding protein 2)
- CD44 (CD44 molecule (IN blood group))
- ABCA1 (ATP binding cassette subfamily A member 1)
- GOLGA4 (golgin A4)
- ATP13A3 (ATPase 13A3)
- ZEB2 (zinc finger E-box binding homeobox 2)
- SERPINE1 (serpin family E member 1)
- ZNF292 (zinc finger protein 292)
- UBA6 (ubiquitin like modifier activating enzyme 6)
- RAB27B (RAB27B, member RAS oncogene family)
- FLNB (filamin B)
- RBM39 (RNA binding motif protein 39)
- ITGA2 (integrin subunit alpha 2)
- NPC1 (NPC intracellular cholesterol transporter 1)
- HSP90AB1 (heat shock protein 90 alpha family class B member 1)
- BASP1 (brain abundant membrane attached signal protein 1)
- KMT2C (lysine methyltransferase 2C)
- KDM2A (lysine demethylase 2A)
- RICTOR (RPTOR independent companion of MTOR complex 2)
- RB1CC1 (RB1 inducible coiled-coil 1)
- UBR5 (ubiquitin protein ligase E3 component n-recognin 5)
- SOD2 (superoxide dismutase 2)
- KLF7 (KLF transcription factor 7)
- AKAP9 (A-kinase anchoring protein 9)
- OGA (O-GlcNAcase)
- ADD3 (adducin 3)
- RAD51B (RAD51 paralog B)
- ITGB1 (integrin subunit beta 1)
- PABPC1 (poly(A) binding protein cytoplasmic 1)
- ZMYND8 (zinc finger MYND-type containing 8)
- GALNT2 (polypeptide N-acetylgalactosaminyltransferase 2)
- DPYSL3 (dihydropyrimidinase like 3)
- BHLHE40 (basic helix-loop-helix family member e40)
- CTNND1 (catenin delta 1)
- PTPRR (protein tyrosine phosphatase receptor type R)
- SBF2 (SET binding factor 2)
- PPFIBP1 (PPFIB scaffold protein 1)
- MYH9 (myosin heavy chain 9)
- NR3C1 (nuclear receptor subfamily 3 group C member 1)
- TBC1D5 (TBC1 domain family member 5)
- OS9 (OS9 endoplasmic reticulum lectin)
- NPEPPS (aminopeptidase puromycin sensitive)
- TRIO (trio Rho guanine nucleotide exchange factor)
- PRRC2C (proline rich coiled-coil 2C)
- RIOK3 (RIO kinase 3)
- ESYT2 (extended synaptotagmin 2)
- PDK3 (pyruvate dehydrogenase kinase 3)
- P4HA1 (prolyl 4-hydroxylase subunit alpha 1)
- GPAT3 (glycerol-3-phosphate acyltransferase 3)
- MYOF (myoferlin)
- PTPN14 (protein tyrosine phosphatase non-receptor type 14)
- MAP1B (microtubule associated protein 1B)
- KTN1 (kinectin 1)
- IMMP2L (inner mitochondrial membrane peptidase subunit 2)
- SLTM (SAFB like transcription modulator)
- NAV2 (neuron navigator 2)
- KLF6 (KLF transcription factor 6)
- KDM3A (lysine demethylase 3A)
- PTPRM (protein tyrosine phosphatase receptor type M)
- PARP8 (poly(ADP-ribose) polymerase family member 8)
- YBX3 (Y-box binding protein 3)
- HNRNPA1 (heterogeneous nuclear ribonucleoprotein A1)
- PIAS2 (protein inhibitor of activated STAT 2)
- OPTN (optineurin)
- UACA (uveal autoantigen with coiled-coil domains and ankyrin repeats)
- FBXL13 (F-box and leucine rich repeat protein 13)
- SPRED2 (sprouty related EVH1 domain containing 2)
- SYAP1 (synapse associated protein 1)
- ANXA1 (annexin A1)
- EZR (ezrin)
- SPAG9 (sperm associated antigen 9)
- RAB8B (RAB8B, member RAS oncogene family)
- RUNX1 (RUNX family transcription factor 1)
- PRELID2 (PRELI domain containing 2)
- RNF24 (ring finger protein 24)
- COXFA4L3 (cytochrome c oxidase associated subunit FA4L3)
- DYNC1H1 (dynein cytoplasmic 1 heavy chain 1)
- NPM1 (nucleophosmin 1)
- CD109 (CD109 molecule)
- DCBLD2 (discoidin, CUB and LCCL domain containing 2)
- RUNX2 (RUNX family transcription factor 2)
- SLC6A6 (solute carrier family 6 member 6)
- ARRDC3 (arrestin domain containing 3)
- TPR (translocated promoter region, nuclear basket protein)
- YEATS2 (YEATS domain containing 2)
- FHIP1A (FHF complex subunit HOOK interacting protein 1A)
- USP3 (ubiquitin specific peptidase 3)
- HAS2 (hyaluronan synthase 2)
- APLP2 (amyloid beta precursor like protein 2)
- PRKCSH (PRKCSH beta subunit of glucosidase II)
- MXI1 (MAX interactor 1, dimerization protein)

Decreased expression (100):
- CDH13 (cadherin 13)
- SDK1 (sidekick cell adhesion molecule 1)
- NRG1 (neuregulin 1)
- CAMK1D (calcium/calmodulin dependent protein kinase ID)
- AGAP1 (ArfGAP with GTPase domain, ankyrin repeat and PH domain 1)
- ITPR1 (inositol 1,4,5-trisphosphate receptor type 1)
- MTSS1 (MTSS I-BAR domain containing 1)
- CXCL8 (C-X-C motif chemokine ligand 8)
- HMGA2 (high mobility group AT-hook 2)
- FAM20C (FAM20C golgi associated secretory pathway kinase)
- IGFBP3 (insulin like growth factor binding protein 3)
- FN1 (fibronectin 1)
- RABGEF1 (RAB guanine nucleotide exchange factor 1)
- GLCCI1 (glucocorticoid induced 1)
- LOX (lysyl oxidase)
- STC1 (stanniocalcin 1)
- TMSB10 (thymosin beta 10)
- MAGI2 (membrane associated guanylate kinase, WW and PDZ domain containing 2)
- AADAC (arylacetamide deacetylase)
- INTS6 (integrator complex subunit 6)
- APBB2 (amyloid beta precursor protein binding family B member 2)
- MAML3 (mastermind like transcriptional coactivator 3)
- MSRB3 (methionine sulfoxide reductase B3)
- TFPI2 (tissue factor pathway inhibitor 2)
- ZSWIM6 (zinc finger SWIM-type containing 6)
- PDE4D (phosphodiesterase 4D)
- FBN1 (fibrillin 1)
- CDK14 (cyclin dependent kinase 14)
- EXT1 (exostosin glycosyltransferase 1)
- GLIS3 (GLIS family zinc finger 3)
- EFNA5 (ephrin A5)
- NPAS2 (neuronal PAS domain protein 2)
- NLK (nemo like kinase)
- EFCAB13 (EF-hand calcium binding domain 13)
- ABTB2 (ankyrin repeat and BTB domain containing 2)
- ATG7 (autophagy related 7)
- PITPNC1 (phosphatidylinositol transfer protein cytoplasmic 1)
- CACNA2D3 (calcium voltage-gated channel auxiliary subunit alpha2delta 3)
- ERN1 (endoplasmic reticulum to nucleus signaling 1)
- GNB1 (G protein subunit beta 1)
- IL1B (interleukin 1 beta)
- DPYD (dihydropyrimidine dehydrogenase)
- ZNF804A (zinc finger protein 804A)
- TMTC1 (transmembrane O-mannosyltransferase targeting cadherins 1)
- CUX1 (cut like homeobox 1)
- GALNT18 (polypeptide N-acetylgalactosaminyltransferase 18)
- TPT1 (tumor protein, translationally-controlled 1)
- ARIH1 (ariadne RBR E3 ubiquitin protein ligase 1)
- NUMB (NUMB endocytic adaptor protein)
- SP100 (SP100 nuclear body protein)
- DTNA (dystrobrevin alpha)
- NHSL1 (NHS like 1)
- FRMD4A (FERM domain containing 4A)
- SCD (stearoyl-CoA desaturase)
- GFPT1 (glutamine--fructose-6-phosphate transaminase 1)
- PTPRB (protein tyrosine phosphatase receptor type B)
- DNER (delta/notch like EGF repeat containing)
- UBE2E2 (ubiquitin conjugating enzyme E2 E2)
- HM13 (histocompatibility minor 13)
- PTGS2 (prostaglandin-endoperoxide synthase 2)
- PRRX1 (paired related homeobox 1)
- SLC5A3 (solute carrier family 5 member 3)
- PRH1 (proline rich protein HaeIII subfamily 1)
- HIVEP2 (HIVEP zinc finger 2)
- SEPTIN9 (septin 9)
- RSU1 (Ras suppressor protein 1)
- CLIC4 (CLIC family member 4)
- RPL31 (ribosomal protein L31)
- IFI44L (interferon induced protein 44 like)
- ASCC3 (activating signal cointegrator 1 complex subunit 3)
- AVIL (advillin)
- CLMP (CXADR like cell adhesion molecule)
- SH3RF3 (SH3 domain containing ring finger 3)
- RALY (RALY heterogeneous nuclear ribonucleoprotein)
- GREB1L (GREB1 like retinoic acid receptor coactivator)
- BMERB1 (bMERB domain containing 1)
- TGFB1 (transforming growth factor beta 1)
- DIAPH2 (diaphanous related formin 2)
- IGF1R (insulin like growth factor 1 receptor)
- MEF2A (myocyte enhancer factor 2A)
- BTG1 (BTG anti-proliferation factor 1)
- BMPR2 (bone morphogenetic protein receptor type 2)
- ANTXR2 (ANTXR cell adhesion molecule 2)
- NAV3 (neuron navigator 3)
- ANXA10 (annexin A10)
- GAPDH (glyceraldehyde-3-phosphate dehydrogenase)
- TIMP1 (TIMP metallopeptidase inhibitor 1)
- TIMP3 (TIMP metallopeptidase inhibitor 3)
- RPL35A (ribosomal protein L35a)
- TNS3 (tensin 3)
- TRPS1 (transcriptional repressor GATA binding 1)
- WLS (Wnt ligand secretion mediator)
- HPCAL1 (hippocalcin like 1)
- SIPA1L1 (signal induced proliferation associated 1 like 1)
- SRGAP1 (SLIT-ROBO Rho GTPase activating protein 1)
- SEC31A (SEC31 homolog A, COPII component)
- HDAC4 (histone deacetylase 4)
- ASAP1 (ArfGAP with SH3 domain, ankyrin repeat and PH domain 1)
- NHS (NHS actin remodeling regulator)
- DIP2C (DIP2 acetate--CoA ligase C (putative))
